# Established Environment Carcinogenesis Set1 GSE132326 4

Organism: Mus musculus
Source: Enrichr library RNAseq Automatic GEO Signatures Mouse
Set type: genes differentially expressed between conditions of a GEO RNA-seq study

Up-regulated or higher (250):
Msln, Wnt5a, Sprr1a, Ndst3, Spred3, Erdr1x, Rasgrf1, Samd5, Coro2a, Ccn2, Evl, Efnb2, Ncs1, Arhgap22, Sh3tc1, Maml2, Fgd3, Stom, Spag5, Gm14137, Pdgfc, Mapk6, Ptgs2, Tmem45b, Wnt7b,
Itsn1, Ahnak2, Msn, Chsy3, Lad1, Runx1, Cttn, Pcdhb17, Sox11, Emp1, Efna5, Cdh13, Cbarp, GM11042, Eeig2, Mphosph9, Ahnak, Zfp182, Nav3, Zfp582, Stil, Sacs, Dse, Gm45105, Fscn1,
Lama5, Vsig1, Inf2, Ptpre, Epb41l2, F2r, Elf4, Pdlim7, Mall, Mapk11, Cldn2, Itga3, Adgrl3, Zfp36l2, Tnnt2, Cdh17, Plat, Vdr, Arhgap11a, Espl1, Rgs12, Flrt3, Foxg1, Etv4, Slc9a2,
Igf2bp2, Slc9a5, Fhl2, Kif20a, Ctse, Ahrr, Cenpe, Tnfrsf23, Slc16a3, Slc6a6, Sh3kbp1, Phxr4, Onecut2, Nt5e, Il18r1, Dusp4, Mgat5, Steap2, Dst, Fn1, Fosl1, Cdh6, Amot, Neto2, Cdc14b,
Adgrg2, Pak1, Itga2, Add2, Ca13, Specc1, Sh3pxd2b, Zfp57, Cav2, Pear1, Phlda1, Fhod1, Knl1, Mgat3, Zfp518b, Plaur, Anxa3, Nin, Ackr3, Trim14, Rin2, Flna, Rnf152, Prkg2, Gabbr1,
Anxa1, Gk, Ect2, Shisa6, Ptprn, Col18a1, Prss12, Gcnt2, Plekhg2, Onecut3, Slc25a24, Ereg, Hmmr, Ptprs, Adgre5, Afap1, Areg, Pip4k2a, Fam169b, Tulp3, Rusc2, Pmepa1, Cx3cl1, Tnfrsf10b, Cacna1h,
Bhlhe41, Glipr1, Arl4c, Zfp618, Triml1, Ehbp1l1, Tgs1, Nuf2, Gm5464, Gata5, Pclaf, Dusp18, Sh2d5, Hmga1, Etv5, RP23-281F13.1, Clcf1, Itpripl2, Dhh, 2200002D01Rik, Lgr6, Kbtbd11, Unc13c, Tns4, Gm12882,
Hs3st1, 1700034J05Rik, Kif23, Pcsk9, Ska3, Olr1, Gm17205, Atp8a1, Mroh3, Fmnl1, Hmgcll1, Pdp1, Epha2, Piezo2, Ctxn1, Stx11, Cd209c, Wipf1, Ecm1, Plce1, Kirrel1, Map7d1, Golm1, Gata3, Gm8956,
Lrrk1, Sdc1, Sema6d, Otop3, Pla2g4a, Srgap1, Kcnd1, Sertad4, Gm6480, Ncaph, Tead4, Akt3, Grem1, Cnksr2, Npnt, Pbp2, Trpm6, Was, Map1b, Aox1, Rbm12b1, Syt8, Pax9, Samd4, Sema3e,
Cit, Frmd4a, Cfap61, Bmp1, Rbms1, Col22a1, Ubash3b, Hdac7, Scel, Gabre, Hmga2, Arhgap42, Acsbg1, Mtmr11, Rims2, Prrx2, Il4ra, Ccnb1, Casp3, Nkain1, Dll1, Mastl, Gm13237, Stac, Cd44

Down-regulated or lower (250):
Zg16, Tdh, Pdia2, Sel1l, Gls2, Pnliprp2, Cth, P2rx1, Aass, Dbt, Trabd, Naxd, Hamp2, Ppp4r4, Spcs2, Gamt, Pnlip, BB114814, Gm10109, Os9, Tceal8, Gjb2, Slc38a3, 1810018F18Rik, Cckar,
Tmem38b, Gm5409, Slc7a5, Tmem97, Cela3b, Sstr2, Reg2, Pla2g1b, Reg1, Ces1e, Aldh1a7, P4hb, Smpdl3a, Sdf2l1, Slc25a39, Gcat, Sgpp1, Sntb1, Gm14755, Slc30a2, Dnajc3, Tmem221, Brsk2, Hpn, Selenos,
Tmed3, Vtn, Amy2a1, Ctrl, Pdcd4, Chst2, Fuca2, Serp1, Adap2, Gnmt, Grip2, Aldh1l2, Spink1, Paip2b, Slc6a9, Nphs1, Bckdk, Fam174b, Aldh6a1, Dmbt1, Sycn, Bcat2, Rab3d, Klf15, Tmed11,
Ins2, BC004004, Cpb1, Hsd17b13, Edem2, Syt3, Klk1b24, Gcg, Hspb8, Cyp39a1, Bmp3, Cldn10, Try4, Creg1, Aqp12, Copz2, Hsbp1l1, Iapp, Dap, Cabp2, Rab26, Entpd1, Ang, Bckdhb, Pah, Reg3b,
Pomgnt2, Mt2, Acat1, Arfgap3, Tmem248, Clps, Reg3g, Ppib, Tram1, Fut1, Qsox2, Spmip11, Mccc2, Slc39a5, Cela1, Edem1, Tmem214, Amy2b, Fgf21, Rnase4, Pcbd1, Anpep, Gpt2, Serpini1, Ufm1,
6430548M08Rik, Lbh, Slc41a1, Amy1, Tsga10ip, Hs3st3b1, Reep5, Fkbp11, Mcfd2, Pccb, Magt1, Mthfd2, Xbp1, Dnajb11, Cela3a, Sostdc1, Dhx34, Ggt1, Gramd2b, Tff2, Ttyh1, Amy2-ps1, Ggh, Slc3a2, Edaradd,
Herpud1, Coq8a, Cbs, Amy2a5, Srpra, Klk1b5, Slc7a8, Cuzd1, Klk1b3, Rnase1, Nat8f1, Cpn1, Mt1, Gcdh, Hibch, Bhlha15, Ficd, Serpini2, Tmed6, Igf1, Arhgdig, Pycr1, Tceal9, Hid1, Slc16a5,
Plekhb1, Lrrn1, Cytip, Mgll, Klk1, Mogs, Plpp5, Serpina10, Habp2, Gal, Sox6, Tent5c, Pld3, Slc39a11, Itih4, Asnsd1, Asb16, Ces1d, Slc1a3, Fgl2, Derl3, Akap19, Ctrc, Snrpn, Nupr1,
Manf, Dusp26, Ptp4a3, Pde2a, Gstm7, Reg3d, A1cf, Retreg1, Reg3a, Ptger3, C1rl, Mat1a, P2ry14, Fam234b, Pck2, Try10, Ccpg1, Atp13a2, Slc38a5, Srm, Gatm, Rap1gap, Myo16, Pbld2, Thnsl2,
Klk1b4, Aldh7a1, Gstm2, Pdia6, Lcmt1, Egf, Msrb1, Aldh18a1, Nucb2, Slc46a3, Hagh, Bdh2, Cpa2, Svip, Ero1b, Asns, Susd2, Gabra4, Adk, Slc35h1, Erp27, Cela2a, Ins1, Prss3b

Study: GSE132326
